K562 ENZASTAURIN 100NM 24H
Homo sapiens, Enrichr library Sciplex Drug Perturbation Signatures 2025

Set type: genes differentially expressed after treatment with a drug or compound
Resource: https://jaspar.elixir.no/

Up-regulated or higher (497):
ABHD2, ACBD3, ACSL3, ACSS2, ACVR1, ADAM17, ADARB1, ADGRB3, AGO3, AGPAT3, AGR2, AK1, ALDH1A2, ANKIB1, ANKRD12, ANO10, ANO6, ANXA4, APBB2, APOLD1, ARB2A, ARFGEF2, ARFIP1, ARHGAP15, ARHGAP6,
ARID1B, ARID2, ARL6IP1, ASCC3, ASH1L, ASPM, ATF6, ATG5, ATG7, ATL2, ATP5PO, AVL9, BABAM2, BACH2, BBS7, BCKDHB, BMP2K, BMPR2, BRINP3, C2CD5, CADM2, CALU, CARD8, CASK, CBX5,
CCDC91, CCM2, CCNY, CCSER2, CD2AP, CD46, CD58, CDC73, CDK5RAP2, CELF1, CENPE, CENPF, CEP170, CEP192, CEP290, CEP350, CHST11, CKAP5, CLIP1, CLSPN, CLSTN1, CMC4, CMIP, CNOT10, CNTN5,
CNTNAP2, COLGALT1, CPED1, CPPED1, CPQ, CR1L, CREG1, CSNK2A2, CTPS2, CUL1, CUX1, DAPK1, DBF4B, DCAF10, DCBLD2, DDX10, DENND1B, DENND4C, DEPDC5, DESI2, DGKH, DHRS3, DMGDH, DNAJB6, DNAJC21,
DNAJC5, DNAJC6, DNM2, DRC8, DYM, DYNC2I1, EDARADD, EEF2K, EFCAB10, EFTUD2, EHBP1, EI24, EIF5, ELK4, ELL2, ELOA, ELOF1, ENSA, ERO1B, ESRRB, ESYT2, EXT1, EZR, FAM13A, FAM174B,
FAM178B, FAM184A, FAM228B, FANCA, FARS2, FBXL13, FBXO11, FBXO42, FCHSD2, FDFT1, FDPS, FHIT, FKBP15, FLNA, FOXP1, FRYL, FTH1, FTL, FUT8, GALNT2, GATA2, GATAD2A, GCLC, GCLM, GDA,
GDNF, GGA3, GIT2, GLE1, GLUL, GMDS, GMEB1, GMPS, GNAQ, GNB1, GNPTAB, GON4L, GOSR1, GPATCH2L, GPBP1L1, GPC5, GRAP2, GRB10, GSTP1, GTF2I, GTPBP4, H2BC11, HBE1, HBG1, HECTD4,
HIBADH, HMGA1, HMGCR, HMGCS1, HMMR, HSPA9, HSPG2, IL10RB, INPP5B, INSIG1, INTS9, IP6K1, IQGAP2, IRF2BP2, IRF3, ITGA5, ITGAV, JARID2, JMJD1C, KDM5B, KIAA0232, KIAA0319L, KIAA1328, KIDINS220, KIF13A,
KIF15, KIF18A, KIF18B, KIF2A, KLHDC10, KLHDC4, KLHL27, KLHL8, KMT2C, KMT2E, KPNA3, KRT18, LARP4B, LDHA, LDLR, LGALS8, LGR4, LIN28B, LIN52, LIN9, LMAN2, LOC112694756, LONP2, LRPPRC, MAD1L1,
MAP4, MAPK8, MAPKAPK2, MARCHF3, MARCHF8, MBTD1, MBTPS1, MCM3AP, MED13, MED23, MEF2A, MGAT5, MIB1, MICOS10, MKI67, MMAB, MON2, MPC2, MPHOSPH8, MSMO1, MSN, MTDH, MTPN, MTREX, MYLIP,
N4BP2, NAA35, NAMPT, NBAS, NCEH1, NCOA1, NCOA4, NDC80, NDUFA1, NDUFB11, NDUFB6, NDUFS1, NDUFS4, NEDD4L, NEMF, NEMP1, NF1, NFATC2, NIBAN1, NKTR, NLK, NONO, NPEPPS, NPLOC4, NPRL3,
NQO1, NR3C1, NRCAM, NSD2, NSD3, NSMAF, NUCKS1, NUDT4, NUP153, NUP160, OSBPL8, OXCT1, P4HA1, PAICS, PARD3B, PCSK6, PDE3B, PDIA6, PDPR, PDZD2, PEDS1, PGAP3, PHGDH, PHIP, PHKB,
PIBF1, PICALM, PIF1, PIGL, PJA2, PKN2, PKP4, PLCL1, POFUT4, POGLUT3, POLE, POTEF, PPIL4, PPP1R12A, PPP4R3B, PRAME, PRELID2, PRKACB, PRKAR2B, PRKCA, PRKCB, PRKRIP1, PROS1, PRRC2B, PSIP1,
PSPC1, PSTPIP2, PTBP1, PTBP2, PTPRA, PUM1, RAB10, RAB27A, RAB31, RAB3GAP2, RAB8B, RABGAP1L, RAD51C, RALA, RALGAPA1, RBM23, RBM5, RBMX, RCOR1, RCSD1, RESF1, RFWD3, RHAG, RNASEH2B, RNF138,
RNF24, RPE, RPL21, RPL23A, RPL32, RPL4, RPS12, RPS14, RPS6, RUNX1, S100PBP, SACK1A, SART1, SASH1, SCAF1, SCD, SDCCAG8, SEC31A, SENP6, SEPTIN6, SERINC3, SERP1, SESN1, SET, SFMBT2,
SH3BGRL, SH3GLB1, SHCBP1, SHROOM1, SIL1, SIPA1L1, SIRAL2, SLA2, SLC25A1, SLC25A17, SLC25A37, SLC30A7, SLC38A10, SLC39A11, SLC39A9, SLC6A8, SMARCC1, SMG1, SMG5, SNAPC4, SNRNP200, SNRNP40, SNRPD2, SORBS1, SPAG9,
SPPL3, SPTBN1, SQLE, SQSTM1, SRPK1, SSBP2, ST3GAL2, ST3GAL3, STEAP1B, STX8, STXBP5, TAC4, TANK, TAOK1, TAPT1, TBC1D22A, TBL1XR1, TCERG1, TET3, TFB1M, TFRC, TGFBR3, TIMP1, TLE5, TMED3,
TMEM116, TMEM131, TMEM165, TMEM50A, TMOD1, TMSB10, TMX1, TNFAIP8, TNFRSF10B, TNIK, TNPO1, TOP2A, TPR, TRIT1, TSEN2, TTC17, TTC3, TUBA1B, TUFM, UBAC1, UBAP1, UBAP2, UBE2D3, UBE3C, UGDH,
UIMC1, UQCRH, USO1, USP15, USP3, USP33, USP39, USP49, USP53, USP6NL, VARS1, VEPH1, VIM, VPS41, WARS1, WARS2, WDPCP, WDR70, WEE1, WSB1, WWOX, XKR3, XPO1, XPO6, XRCC6,
YEATS2, YTHDF3, YWHAE, ZBTB35, ZC3HAV1, ZCCHC7, ZEB1, ZFAND6, ZHX3, ZMPSTE24, ZMYND8, ZNF207, ZNF217, ZNF440, ZNF562, ZNF565, ZNF609, ZNF652, ZNF714, ZRANB3, ZSCAN12, ZZZ3

Down-regulated or lower (500):
ABCF1 ABHD3 ABHD5 ABI1 ABL1 ACACA ACLY ACSL4 ACTN4 ACTR2 ADAMTS3 ADGRE2 ADGRV1 AFG3L2 AGAP1 AGAP6 AHCYL2 AHI1 AKAP8 AKIRIN1 AMBRA1 ANGPT1 ANKRD11 ANKRD17 ANP32B
AP2A2 ARGLU1 ARHGAP11A ARHGAP12 ARID1A ARL15 ATAD2B ATAD3A ATP2A2 ATP2C1 ATP5F1B ATP5MF ATP6V0A1 ATP6V1E1 ATXN2 BAZ1B BAZ2B BCAS3 BCAT1 BCL2L13 BCOR BDP1 BID BIRC6 BST2
BUB1 CAB39 CANX CAPRIN1 CARD11 CASC3 CASP8AP2 CBFA2T2 CBFA2T3 CCAR1 CCDC14 CCDC57 CCDC66 CCND3 CCT4 CCT5 CDC45 CDCP1 CDK12 CDK13 CDK19 CDK6 CDYL CENPP CEP20
CEP250 CFDP1 CHCHD2 CHD1 CIP2A CLASP1 CLASP2 CLCN3 CLNS1A CLTC CMBL CMPK1 CNNM2 CNST CNTRL COASY COG5 COLGALT2 COMT COPA CORO1B CORO1C CREB3L1 CRKL CTBP2
CWF19L1 DCAF1 DCAKD DCTN2 DDI2 DDOST DDX42 DENND4A DENND5A DFFA DHX8 DIAPH1 DIDO1 DLG1 DLGAP3 DMD DNAJC1 DNAJC2 DNTTIP2 DYNC1LI2 EIF2B3 EIF2S3 EIF3M EIF4G3 ELOVL5
ENOSF1 EPB41 EPRS1 ETF1 EXOC3L2 FAF1 FAM120B FAM168A FAM168B FANCI FAR1 FBXL20 FBXO22 FGD6 FKBP5 FNDC3A FOXN2 FYCO1 G3BP2 GALNT15 GAPVD1 GART GFOD1 GINM1 GLO1
GLYR1 GNS GOLM2 GPATCH8 GPHN GPSM2 GTF2H3 HBA1 HBG2 HBS1L HDAC7 HDAC8 HDLBP HERC1 HERC4 HIP1 HIPK3 HM13 HMBOX1 HNRNPC HNRNPD HNRNPH1 HNRNPR HPCAL1 HSP90AA1
HSP90AB1 IDE IGF2BP3 IGF2R IKZF1 IMMP2L IPO7 IPO9 IQGAP1 ITFG1 ITFG2 ITGB1 ITGB5 ITPR1 ITPR3 JAK1 JAK2 KATNIP KCTD11 KDM2A KDM5A KHDC4 KHDRBS1 KIAA0513 KIF5B
KMT2A KNL1 KRI1 LAPTM4B LEPROT LETMD1 LIMA1 LIMS1 LMBR1 LPCAT3 LRBA LRP10 LRP8 LSG1 LSM14A LYN LYRM4 MACC1 MACF1 MADD MAN1A1 MAN1A2 MAP1B MAP3K2 MAP3K5
MAPK1 MAPK8IP3 MAPKAP1 MBD5 MCFD2 MCM4 MCM7 MDH2 MED15 METTL2B METTL5 MFSD11 MICU1 MMS22L MOB1B MOB3B MORF4L2 MRPL1 MRRF MSH3 MTCL2 MTHFD1L MYO19 MYO1D MYO9A
NAA25 NBPF12 NCKAP1 NCOR1 NETO2 NFAT5 NFATC3 NFX1 NLN NOL10 NOP58 NPM1 NR6A1 NRAS NRF1 NRIP1 NSUN4 NTMT1 NUP107 NUP155 NUP210 NUP214 NUP54 ORC4 OSBPL6
OXR1 P3H1 PABPC1 PACS1 PARD3 PCDHB16 PCED1B PCM1 PFN1 PHC3 PHF2 PHLPP1 PHTF2 PI4KA PIAS2 PIK3R4 PIP5K1C PITRM1 PLEKHB2 POLA1 POM121C PPIG PPM1E PPP1R21 PPP2R2A
PPP2R5C PPP5C PPP6C PPP6R2 PRDX4 PREPL PRKAA1 PRKCSH PRKD2 PRKDC PRPF40A PSEN1 PSMA1 PSMD1 PSMD12 PTBP3 PTPN2 PTPN7 PUS7 QRICH1 R3HDM1 RAB5A RAB7A RABEP1 RABL6
RAD9A RALY RANBP10 RB1 RBBP4 RBBP8 RBM14-RBM4 RBM15 RBM19 RC3H1 RDH11 REPS1 RERE RETREG3 REV3L RFX2 RGS20 RHOBTB3 RHOT1 RICTOR RIPOR3 RNF13 RNF157 RNF168 RNPEP
RNPS1 ROCK1 RPL22 RPL30 RPL7A RPLP2 RPS19 RPS21 RPS3 RRM1 RRP1B RSU1 RTF2 RTN3 RUBCN SACS SAMD4A SAMD8 SAMSN1 SARAF SCAF11 SCAF4 SCAI SDHAF3 SENP1
SENP5 SETD2 SETX SGMS1 SIK3 SIN3A SLC10A7 SLC16A1 SLC1A5 SLC20A2 SLC25A12 SLC25A21 SLC25A33 SLC25A42 SLC2A3 SLC35D4 SLC35F2 SLC38A1 SLC6A6 SMAD2 SMAD5 SMARCA4 SMARCC2 SMC5 SMCHD1
SMIM14 SND1 SON SOX6 SP3 SPRED2 SREBF2 SRGN SRP72 SRPK2 SRSF4 SSH2 SSR2 SSR4 STIM1 STIP1 STON2 SUCLG2 SUN1 SUPT3H SUZ12 SYNGAP1 TAB2 TAF15 TAF3
TANGO6 TAOK3 TASOR2 TBC1D14 TBC1D4 TCF12 TCP1 TENM1 TENT2 TFCP2 TFDP2 THADA TMBIM6 TMEM135 TMEM181 TMEM267 TMEM63A TNKS TNRC6B TOGARAM1 TOMM20 TOX4 TPM3 TRAK1 TRAPPC10
TRIM24 TTC27 TTC7B TUBB TUT4 UBE2G2 UBE2R2 UBR1 UBR2 UNC13D USP24 USP42 UTP6 UVRAG VCL VCP VDAC1 VDAC2 VMP1 VPS51 VPS53 VRK1 VTI1A WDFY2 WDR59
WT1 WWC2 XPO4 XPO7 XRN1 XRN2 XYLB YES1 YTHDF2 YWHAQ ZC3H7A ZC3HC1 ZDHHC17 ZEB2 ZFAND3 ZFC3H1 ZFPM2 ZKSCAN1 ZMYM4 ZNF124 ZNF148 ZNF280B ZNF394 ZNF611 ZNF75A
